Gene list: LJP009 HCC515 24H-PD-0325901-1.11
Species: Homo sapiens
Database: Enrichr library LINCS L1000 Chem Pert
Set type: genes differentially expressed after treatment with a drug or compound
Resource: https://clue.io/

Up-regulated or higher (69):
ACTB, AKR1B10, AKR1C1, AKR1C2, AKR1C3, ALDH1A1, ALDH2, ALDH3A2, AMACR, AOPEP, APOBEC3G, ARL6IP5, BAD, BAMBI, CA12, CALD1, CAPN1, CAV1, CAV2, CD46, CDH3, CFB, CST1, CXCL5, CYB5A,
DDC, DNAJC12, DSTN, E2F2, F13A1, FBLN1, FGA, FGB, FGG, FXYD3, GANAB, GAPDH, GPX2, GUSBP3, H2BC5, HDAC6, HMOX1, HSPB1, KDM5A, KRT19, LCN2, MAGEA3, MAGEA6, MAOB, MME,
MSMB, MTUS1, MUC1, MVP, NNMT, PRSS23, RCAN1, RHOB, SCG2, SCNN1A, SLC15A2, SLC16A4, SLC1A1, SLC44A4, SRC, STXBP1, TKT, TNFSF10, TPM2

Down-regulated or lower (75):
- NFIB (nuclear factor I B)
- LSM6 (LSM6 homolog, U6 small nuclear RNA and mRNA degradation associated)
- NPTX1 (neuronal pentraxin 1)
- FST (follistatin)
- CA2 (carbonic anhydrase 2)
- RAPGEF5 (Rap guanine nucleotide exchange factor 5)
- USP1 (ubiquitin specific peptidase 1)
- IER3 (immediate early response 3)
- POSTN (periostin)
- DUSP6 (dual specificity phosphatase 6)
- SERPINE2 (serpin family E member 2)
- CHST2 (carbohydrate sulfotransferase 2)
- AZGP1 (alpha-2-glycoprotein 1, zinc-binding)
- PLK1 (polo like kinase 1)
- TUBA4A (tubulin alpha 4a)
- CCND2 (cyclin D2)
- TEX30 (testis expressed 30)
- CXCL12 (C-X-C motif chemokine ligand 12)
- SLCO4A1 (solute carrier organic anion transporter family member 4A1)
- SGK1 (serum/glucocorticoid regulated kinase 1)
- KIF14 (kinesin family member 14)
- CLEC2B (C-type lectin domain family 2 member B)
- FOXD1 (forkhead box D1)
- MGLL (monoglyceride lipase)
- SPRY2 (sprouty RTK signaling antagonist 2)
- HMGB2 (high mobility group box 2)
- UPP1 (uridine phosphorylase 1)
- KLF4 (KLF transcription factor 4)
- TM4SF1 (transmembrane 4 L six family member 1)
- GALNT3 (polypeptide N-acetylgalactosaminyltransferase 3)
- QKI (QKI, KH domain containing RNA binding)
- HEY1 (hes related family bHLH transcription factor with YRPW motif 1)
- PCDH9 (protocadherin 9)
- CLC (Charcot-Leyden crystal galectin)
- AQP3 (aquaporin 3 (Gill blood group))
- PTX3 (pentraxin 3)
- PHLDA2 (pleckstrin homology like domain family A member 2)
- SNCA (synuclein alpha)
- PHLDA1 (pleckstrin homology like domain family A member 1)
- CHIC2 (cysteine rich hydrophobic domain 2)
- MICAL2 (microtubule associated monooxygenase, calponin and LIM domain containing 2)
- PDLIM1 (PDZ and LIM domain 1)
- ENC1 (ectodermal-neural cortex 1)
- HSPH1 (heat shock protein family H (Hsp110) member 1)
- NT5E (5'-nucleotidase ecto)
- CD83 (CD83 molecule)
- DUSP4 (dual specificity phosphatase 4)
- CACYBP (calcyclin binding protein)
- PDGFRA (platelet derived growth factor receptor alpha)
- HBEGF (heparin binding EGF like growth factor)
- COL9A3 (collagen type IX alpha 3 chain)
- EBNA1BP2 (EBNA1 binding protein 2)
- CXCL14 (C-X-C motif chemokine ligand 14)
- IGL (immunoglobulin lambda locus)
- SLC43A3 (solute carrier family 43 member 3)
- PRKAG2 (protein kinase AMP-activated non-catalytic subunit gamma 2)
- CTSK (cathepsin K)
- PTPRN2 (protein tyrosine phosphatase receptor type N2)
- DSCC1 (DNA replication and sister chromatid cohesion 1)
- FGF13 (fibroblast growth factor 13)
- FOSL1 (FOS like 1, AP-1 transcription factor subunit)
- MYBL1 (MYB proto-oncogene like 1)
- SYNCRIP (synaptotagmin binding cytoplasmic RNA interacting protein)
- PSRC1 (proline and serine rich coiled-coil 1)
- TFDP1 (transcription factor Dp-1)
- FXYD6 (FXYD domain containing ion transport regulator 6)
- SFRP1 (secreted frizzled related protein 1)
- IGHM (immunoglobulin heavy constant mu)
- EGR2 (early growth response 2)
- CCNE2 (cyclin E2)
- HSPE1 (heat shock protein family E (Hsp10) member 1)
- TSPAN4 (tetraspanin 4)
- FOXG1 (forkhead box G1)
- HOPX (HOP homeobox)
- PPAT (phosphoribosyl pyrophosphate amidotransferase)
